Organism: Homo sapiens
Source: Enrichr library LINCS L1000 Chem Pert
Set type: genes differentially expressed after treatment with a drug or compound
Resource: https://clue.io/

Up-regulated or higher (63):
ADCK2, ADRB3, ALOX5AP, APMAP, APOE, ATP2B1, BMP3, CACNA1I, CARMIL1, CCHCR1, CCNE2, CD33, CD7, CDC14B, CDKN1C, CHMP3, CILP, CRBN, DLEC1, ECPAS, ENDOU, ENPP1, FAM149B1, FAM234B, GAPDH,
GPATCH3, HLA-DRA, HMOX1, HUNK, IDH3A, IGHM, ITGB5, KDM4C, KLHL9, KLK13, KLK3, LSM14A, MARS1, MFSD1, MYL9, NASP, NOL3, NPBWR2, NRF1, NUP188, OXCT1, P2RY14, P2RY2, PADI3, PDK3,
PITPNM1, PKLR, PPFIBP2, PRUNE1, PSME2, RASGRF1, RRP1B, TBC1D1, TCF3, TCTN1, TFDP1, TM4SF1, TMEM230

Down-regulated or lower (61):
ABCA1, ABHD6, ADD3, ALOX12, ANO10, ATF7IP, ATP6V1D, B3GALT1, BABAM2, BBS9, BBX, BNC2, BRCA2, C2orf72, C5, CCDC106, CCDC181, CD8B, CLCNKB, CORIN, CRB1, CRK, CSGALNACT2, DCUN1D4, DLK2,
EDDM3B, EIF4EBP1, ERGIC3, EVA1B, FAS, FH, FOXA2, FPGS, GNA11, HSD17B12, LYRM1, MBNL1, MIF, PIK3R4, PTK2B, PVR, RFX5, RPL39L, RPP38, SLC2A6, SNHG20, SPINK2, STK25, TEDC2, TERF2IP,
TGFBR2, TIMM9, TLR4, TMEM258, TMEM267, UBE3B, UBE3C, UTP25, VCAN, ZNF10, ZNF862

Gene set: CPC006 SKLU1 6H-BRD-K54256913-10.0
